Organism: Homo sapiens
Source: Enrichr library LINCS L1000 Chem Pert
Set type: genes differentially expressed after treatment with a drug or compound
Resource: https://clue.io/

Up-regulated or higher (41):
- ABCA6 (ATP binding cassette subfamily A member 6)
- ADCY2 (adenylate cyclase 2)
- ADH5 (alcohol dehydrogenase 5 (class III), chi polypeptide)
- ALDOB (aldolase, fructose-bisphosphate B)
- ANKRD26 (ankyrin repeat domain 26)
- APBA1 (amyloid beta precursor protein binding family A member 1)
- APEH (acylaminoacyl-peptide hydrolase)
- APOE (apolipoprotein E)
- ASRGL1 (asparaginase and isoaspartyl peptidase 1)
- ATXN10 (ataxin 10)
- C5 (complement C5)
- CCDC144A (coiled-coil domain containing 144A)
- CDHR1 (cadherin related family member 1)
- CFH (complement factor H)
- CYP2R1 (cytochrome P450 family 2 subfamily R member 1)
- CYP2W1 (cytochrome P450 family 2 subfamily W member 1)
- DOCK9 (dedicator of cytokinesis 9)
- DTL (denticleless E3 ubiquitin protein ligase adapter)
- EMX1 (empty spiracles homeobox 1)
- EPOR (erythropoietin receptor)
- ERLIN1 (ER lipid raft associated 1)
- FOXC2 (forkhead box C2)
- GRID2 (glutamate ionotropic receptor delta type subunit 2)
- GYS1 (glycogen synthase 1)
- JPT2 (Jupiter microtubule associated homolog 2)
- MAIP1 (matrix AAA peptidase interacting protein 1)
- NOS3 (nitric oxide synthase 3)
- NR0B1 (nuclear receptor subfamily 0 group B member 1)
- NR3C1 (nuclear receptor subfamily 3 group C member 1)
- NR3C2 (nuclear receptor subfamily 3 group C member 2)
- OGFOD1 (2-oxoglutarate and iron dependent oxygenase domain containing 1)
- PACC1 (proton activated chloride channel 1)
- PKP3 (plakophilin 3)
- PTK2B (protein tyrosine kinase 2 beta)
- PTPN21 (protein tyrosine phosphatase non-receptor type 21)
- RBM15B (RNA binding motif protein 15B)
- SLC14A2 (solute carrier family 14 member 2)
- SMC1A (structural maintenance of chromosomes 1A)
- SNCA (synuclein alpha)
- XK (X-linked Kx blood group antigen, Kell and VPS13A binding protein)
- XPNPEP2 (X-prolyl aminopeptidase 2)

Down-regulated or lower (24):
ZMYM2 DUSP4 CRYBB1 AXIN1 ATP6V1D SRC STAT5B DUSP3 RAB27A EED MYL9 HSP90B1 TIMM17B GUCY1A2 JMJD6 KIFBP ATP2B2 ITCH BMP1 EIF4EBP1 ACYP2 CNOT4 BMP5 ACTR5

Gene set: CPC019 PC3 24H-BRD-K87387614-10.0
